Gene set: PIK3CA knockdown 96h MCF7
Species: Homo sapiens
Database: Enrichr library L1000 Kinase and GPCR Perturbations
Set type: genes differentially expressed after knockdown, knockout, mutation or overexpression of the named gene
Resource: https://clue.io/

Up-regulated or higher (300):
TRMT2B CNNM4 PSORS1C1 HKDC1 ITGA2B EPN3 HSD17B4 BMP4 ZNF613 GGTLC2 OR3A1 MYEF2 MMP27 FAM153A TMOD2 PEX5L CGGBP1 CFAP74 GNAI1 MUC4 FGF18 LDLR LOC257152 EFNA4 TLR2
GKN1 SCRT1 UROS SPO11 C3orf36 MSH4 TULP2 LAMTOR2 FOLR2 CLCN7 HEBP1 RGL2 ZNF355P MEPE ZNF780B TTTY2 HS3ST3B1 ABCC9 VAV3 MYO15A OAZ2 GLP2R PPP1R10 CHRNB4 MBTPS1
AVP AP4E1 CADPS AQP1 PPY2P MRTFA CA4 PIGK HMGB1 PLXND1 TCF20 BAIAP2L2 CACNG2 HSPA9 VPS39 NPBWR2 FSCN3 PIM2 ERBB3 MGC4859 TBC1D12 INHBA OR2J2 TRMT11 NRL
WDR5B DMC1 RPGR PFKFB3 TMEM186 USP22 RAVER2 ZBTB10 MTF1 EZH1 MAP2K6 GRIK3 NLK RBX1 NOVA2 HILPDA KTN1 MRPL57 HCRTR1 MBD2 COX5B PIK3IP1 ATP6V1D URB1 RPS28
CROCCP3 FN3K OR7A10 RASGRP2 ADCY9 PDE1B ADAM18 ZNF446 GRM5 INSL6 DCAF16 SLC68A1 TSBP1 DISC1 EYA2 MDM2 SSTR3 PHF20 CSHL1 H2BC17 CSH1 P2RY4 OR7E87P INHA AAK1
PTH SLC4A10 ARPIN KCNJ5 PGK1 OR7C1 PCDH11Y RPLP0 GAPDH LOC100130354 DOC2A LRP12 FMOD BIN3-IT1 CCNA1 PRKN BTG4 HPS1 RORC DKFZP434C153 RBMY2FP GPR25 LGALS13 OR1G1 ASIC3
FAM234B ACTA2 DRD5 SPAG9 FRS3 GPC1 SPTBN5 CLN8 LOC92249 WIPI1 RPL34 MAL COL19A1 PERP VPS53 SLC25A6 HEXB GGTLC1 HTN1 CBFA2T2 EP300 ME2 SEC14L3 MYO7A TNK2
PGAM1 THOC6 OVOL2 PEX19 RCVRN SLC6A9 B4GALT1 MC3R CCDC186 ODAD2 KLHDC2 PRR14L ERI3 SSX7 INPP5B SYBU GFRA2 SAA3P TSC22D3 GH2 MRM3 HTR4 CLCN3 TAT SOCS7
TLL2 ZNF787 TRPM1 TMEM63A AVEN WNT6 SPMAP2 ATXN3L AMBN FOXD3 LINC03124 SOAT2 DHODH PGLS PKDREJ KRTAP1-3 ZNF91 EDA AP5S1 GM2A UBQLN3 ZNF460 ZIC4 CRCP SERPINB1
SSX3 UBB KRTAP4-7 CHRM3 KRTAP9-9 OCEL1 HSPA1L UBC BMP8B OR2J3 ITGB1 TEX12 MAN2C1 TACR1 CARD14 UNC13A TRIP6 GABARAPL1 TAS2R13 LGALS8 PDE3A HECW1 ASCL3 C5AR2 MICOS10P1
TRIO ZNF451 CTAGE11P SCIN TRDMT1 NINJ1 BZW2 CYP2F1 OR7E19P DNAH17 GUK1 IBTK ZNF302 UBE2I EFNB1 GRID2 RFPL1 HTR1A CRHR2 GLYR1 RRN3P1 HBB TMEM254 PDPK1 IFT88
TBC1D15 STS KCNV1 SP3P PLA2G6 CSRNP2 SCARB1 OR10H2 TFAP2B DKK4 SEMA7A PSMB1 GH1 GALR3 DGKG LOC647070 UTY RANBP10 SLC25A28 GRM7 TP53I11 GPR63 HSBP1 AGO4 LCOR

Down-regulated or lower (300):
ABCA11P, ABCB6, ABCG5, ABI2, ACKR2, ADAM11, ADAMTS8, ADRA2B, ALX3, AOC4P, APC, ASIP, ATAD2B, ATP1B4, BCAN, BRCA2, BTBD7, C11orf58, CABP5, CADM4, CAMK2B, CAPRIN1, CAVIN1, CCND3, CD80,
CDC25C, CDH20, CDH22, CDK2AP1, CENPA, CENPO, CHRNA2, CHRNG, CLCNKB, CNGB3, CNN2, CNTFR, CPSF4, CRLF2, CRYGC, CS, CSK, CSNK1G3, CTNNAL1, CYP2U1, DARS2, DBH, DDO, DDX19A, DHX57,
DLEU1, DLK2, DNAJC11, DNM1, DOCK10, DRD2, DUSP3, DVL3, EDEM1, EFR3B, EGF, ELOVL1, ELP1, EMC9, ENOPH1, ERCC8, EXOG, EXOSC7, F2RL3, FASLG, FBXO5, FBXW11, FETUB, FGF21, FNDC8,
FNTA, FOXL2, FRMD8, FTL, FZD5, FZR1, GABRG3, GAL3ST4, GDE1, GFI1B, GLMN, GNA11, GNAT3, GPATCH4, GPR45, GPR75, GRAP2, GRIK4, GTF3C2, HAND2-AS1, HARS1, HLA-DRB6, HNF1A, HNRNPA2B1, HNRNPC,
HRH2, HRH3, HSD17B10, HSF2BP, HTR7, ID2B, IDH1, IFIT2, IGF1, IGH, IGHG1, IL22, INKA2, INSRR, IRF4, ITFG2, KCNA10, KCNAB3, KCNJ14, KIDINS220, KIF1C, KIF4A, KLF17P1, KLHL1, KLHL22,
KLK12, KLKB1, KMT2D, LBR, LILRA4, LIMK1, LMAN1L, LOC729164, LPAR2, LRRC47, LRRK1, LRRN2, MAML3, MAN1A2, MAST2, MCM5, MED16, MED27, MED31, MIER2, MIOS, MPL, MPP2, MT1M, MT4,
MTHFR, MTMR4, MTMR8, MTNR1B, MTOR, MUC8, MYL9, MYLK3, MYO1A, NAA16, NAA60, NAGK, NASP, NCAM1, NDUFAF5, NEU2, NEUROD4, NGB, NGDN, NIN, NOD2, NPHS1, NR0B2, NRDC, NTN3,
NUP85, NUP88, OGG1, ONECUT1, OPRM1, OR3A2, OR5I1, OTULINL, OXT, PARP2, PAX7, PBOV1, PCDH11X, PCDHA2, PCDHGA11, PCDHGA9, PDXDC1, PER2, PICK1, PIMREG, PMS2P2, POLG, POLR1F, POLR2G, POLR3F,
PPP2R5D, PPP3CB, PRDM11, PRDM16, PRDM5, PRKAA2, PRKACA, PRPF8, PSPN, PTGIR, PTGS2, PTPN1, PTPN21, QRICH1, RAB40A, RAB40AL, RANBP1, RANBP3, RBM15B, RBM17, RBM34, RBM48, RESF1, RFC1, RGR,
RIC8A, RIPK2, RIPPLY3, ROM1, RPAP2, RPL36AL, RPN1, RPS10, RPS3A, RPS6, RPS6KA3, RRM1, RRP1B, RRS1, RTRAF, RUBCN, S100A5, SAFB2, SAP30BP, SAV1, SCAND2P, SEC23A, SERGEF, SERPINF2, SF3A1,
SLC15A1, SLC16A8, SLC18A3, SLC25A42, SLC9A5, SLITRK2, SMG6, SMIM2, SORBS3, SPACA1, SPP1, SRGAP2, SSRP1, STAP2, STAT1, STRN, STX6, TAAR3P, TAP2, TCP10L, TEDAR, TGFBRAP1, THAP3, THOC5, TIMELESS,
TM9SF3, TMEM151B, TMEM40, TONSL, TOR1A, TRBV10-2, TRPC2, TTC27, UNC45A, USP18, USP39, UTP20, WARS2, WDHD1, WNT8B, WRNIP1, YAF2, ZDHHC3, ZIM2, ZKSCAN5, ZNF197, ZNF221, ZNF273, ZNF473, ZNF484
